Gene set: AF-81-JB15_1uM
Species: Homo sapiens
Database: Harmonizome dataset NIBR DRUG-seq U2OS MoA Box Gene Expression Profiles
Description: Dose=1uM, Ketoconazole (Novartis, 47576)
Link: https://pubchem.ncbi.nlm.nih.gov/compound/47576
Set type: drug perturbation
Association: gene-drug perturbation associations by differential expression of gene following drug perturbation
Measurement: gene expression by RNA-seq

Increased expression (5):
RPLP1, RPS19, COX6B1, MYL12B, RPL37

Decreased expression (1):
RPL11
